# lansoprazole-7306

Organism: Homo sapiens
Source: Harmonizome dataset CMAP Signatures of Differentially Expressed Genes for Small Molecules
Set type: small molecule perturbation
Association: gene-small molecule associations by differential expression of gene following small molecule perturbation
Measurement: gene expression by microarray

Increased expression (97):
LILRB1, EPB41L2, HOMER3, CEACAM3, LSS, ERAP1, DSTYK, PLIN2, LIMK2, NT5M, ING4, OR2H2, NNMT, SERPINB3, ASTN2, RIMBP2, TADA2A, ID4, CDC14A, XYLB, CD6, HOXA4, ARHGAP6, GAB1, NEO1,
FBXO21, HLA-DOA, PEX6, CDK3, DZIP1, SNAPC5, HERC4, LRP1, STS, RNGTT, PRKCE, STAC, COL11A2, SCN10A, PIP, GGT1, FARP2, FAAP100, SMPD2, SS18, ENTPD1, PECAM1, NAAA, ZNF821, GPC1,
ITGA10, TJAP1, SPTAN1, ZXDB, CACNG4, CTNND2, ZNF609, EGFR, GGA2, ZFYVE9, DNAJC17, BAZ1B, ITGB8, ARHGAP26, CPN2, CIB2, SH2D2A, HAMP, ESRRG, C4BPA, IKZF1, TEDC2, GREB1L, SERPINA1, GABRA2,
CCNO, ZNF747, TUBA4B, ALKBH4, BTRC, LARS2, GPR107, MGAT2, ULK2, UBXN1, PDGFB, HS3ST2, HAP1, H1-4, NRF1, CA6, RRN3P1, ITIH2, KMT5A, PPP1R7, SYNE3, DVL3

Decreased expression (100):
- AARSD1 (alanyl-tRNA synthetase domain containing 1)
- ACOT8 (acyl-CoA thioesterase 8)
- ACTMAP (actin maturation protease)
- AHDC1 (AT-hook DNA binding motif containing 1)
- AKR1B1 (aldo-keto reductase family 1 member B)
- ALKBH1 (alkB homolog 1, histone H2A dioxygenase)
- ANKRD13C-DT (ANKRD13C divergent transcript)
- ANXA10 (annexin A10)
- ANXA2P3 (annexin A2 pseudogene 3)
- AP1G2 (adaptor related protein complex 1 subunit gamma 2)
- AP4M1 (adaptor related protein complex 4 subunit mu 1)
- ATG2A (autophagy related 2A)
- AVEN (apoptosis and caspase activation inhibitor)
- BCOR (BCL6 corepressor)
- BOLA1 (bolA family member 1)
- C3orf52 (chromosome 3 open reading frame 52)
- CACTIN (cactin, spliceosome C complex subunit)
- CINP (cyclin dependent kinase 2 interacting protein)
- COQ4 (coenzyme Q4)
- CTSD (cathepsin D)
- CYP17A1 (cytochrome P450 family 17 subfamily A member 1)
- DEF6 (DEF6 guanine nucleotide exchange factor)
- DLK1 (delta like non-canonical Notch ligand 1)
- ELOVL4 (ELOVL fatty acid elongase 4)
- ERF (ETS2 repressor factor)
- FBXO2 (F-box protein 2)
- FBXW4 (F-box and WD repeat domain containing 4)
- FCGRT (Fc gamma receptor and transporter)
- FGD6 (FYVE, RhoGEF and PH domain containing 6)
- FHIP2B (FHF complex subunit HOOK interacting protein 2B)
- FXN (frataxin)
- GMIP (GEM interacting protein)
- GNAZ (G protein subunit alpha z)
- GNB1L (G protein subunit beta 1 like)
- GTF2H4 (general transcription factor IIH subunit 4)
- GUF1 (GTP binding elongation factor GUF1)
- HAUS6 (HAUS augmin like complex subunit 6)
- HOXC13 (homeobox C13)
- HSD3B2 (hydroxy-delta-5-steroid dehydrogenase, 3 beta- and steroid delta-isomerase 2)
- HSPB8 (heat shock protein family B (small) member 8)
- IFI6 (interferon alpha inducible protein 6)
- IGFBP2 (insulin like growth factor binding protein 2)
- INPP5E (inositol polyphosphate-5-phosphatase E)
- IRF2 (interferon regulatory factor 2)
- KBTBD4 (kelch repeat and BTB domain containing 4)
- KDM5C (lysine demethylase 5C)
- KIAA0894
- LGALS3BP (galectin 3 binding protein)
- LHX6 (LIM homeobox 6)
- LONRF3 (LON peptidase N-terminal domain and ring finger 3)
- MAP9 (microtubule associated protein 9)
- MBTPS2 (membrane bound transcription factor peptidase, site 2)
- METTL2B (methyltransferase 2B, tRNA N3-cytidine)
- MXD3 (MAX dimerization protein 3)
- NEDD4 (NEDD4 E3 ubiquitin protein ligase)
- NLK (nemo like kinase)
- NT5DC3 (5'-nucleotidase domain containing 3)
- OLFML2A (olfactomedin like 2A)
- P3H4 (prolyl 3-hydroxylase family member 4 (inactive))
- PAFAH1B2 (platelet activating factor acetylhydrolase 1b catalytic subunit 2)
- PCK2 (phosphoenolpyruvate carboxykinase 2, mitochondrial)
- PCYOX1L (prenylcysteine oxidase 1 like)
- PILRB (paired immunoglobin like type 2 receptor beta)
- PLEKHO1 (pleckstrin homology domain containing O1)
- PPP1R9A (protein phosphatase 1 regulatory subunit 9A)
- PPP4R3B (protein phosphatase 4 regulatory subunit 3B)
- PSMB8 (proteasome 20S subunit beta 8)
- PTDSS2 (phosphatidylserine synthase 2)
- PTGER2 (prostaglandin E receptor 2)
- PUS7L (pseudouridine synthase 7 like)
- RAB3IL1 (RAB3A interacting protein like 1)
- RNF121 (ring finger protein 121)
- RPUSD2 (RNA pseudouridine synthase domain containing 2)
- SAMHD1 (SAM and HD domain containing deoxynucleoside triphosphate triphosphohydrolase 1)
- SERPINB8 (serpin family B member 8)
- SLC2A6 (solute carrier family 2 member 6)
- SLCO4A1 (solute carrier organic anion transporter family member 4A1)
- SMG9 (SMG9 nonsense mediated mRNA decay factor)
- SMUG1 (single-strand-selective monofunctional uracil-DNA glycosylase 1)
- SNHG20 (small nucleolar RNA host gene 20)
- SNX16 (sorting nexin 16)
- SPAG4 (sperm associated antigen 4)
- SPSB1 (splA/ryanodine receptor domain and SOCS box containing 1)
- SRBD1 (S1 RNA binding domain 1)
- STAR (steroidogenic acute regulatory protein)
- THBS3 (thrombospondin 3)
- TKFC (triokinase and FMN cyclase)
- TM7SF2 (transmembrane 7 superfamily member 2)
- TNNI3 (troponin I3, cardiac type)
- TOMM22 (translocase of outer mitochondrial membrane 22)
- TPST2 (tyrosylprotein sulfotransferase 2)
- TRAIP (TRAF interacting protein)
- TRPC4AP (transient receptor potential cation channel subfamily C member 4 associated protein)
- TSPAN1 (tetraspanin 1)
- USP27X (ubiquitin specific peptidase 27 X-linked)
- USP6 (ubiquitin specific peptidase 6)
- WDR37 (WD repeat domain 37)
- XPNPEP3 (X-prolyl aminopeptidase 3)
- ZBTB44 (zinc finger and BTB domain containing 44)
- ZNF580 (zinc finger protein 580)
